Gene list: Valdecoxib-404 mg/kg in CMC-Rat-Heart-3d
Species: Rattus norvegicus
Database: Enrichr library DrugMatrix
Set type: genes differentially expressed in rat or human cells and tissues after a compound
Resource: https://ntp.niehs.nih.gov/drugmatrix/

Up-regulated or higher (275):
Abcc1, Acadl, Acat1, Acsl1, Add3, Adprhl1, Aifm1, Ak3, Aldh6a1, Amfr, Anp32a, Apoo, Arl6ip5, Atp2b1, Atp5f1a, Atp5mc1, Atp5mc2, Atp5mc3, Atp5mf, Atp5po, Bach1, Bhlhe41, Bmpr2, C17h6orf62-ps1, Cabcoco1,
Camk2g, Camk2n1, Card19, Cavin1, Ccdc86, Ccnd2, Ccnt2, Cd36, Cd63, Cdc42, Cdh13, Cdk19, Cdv3l1, Churc1, Cidea, Cipc, Cisd1, Cisd2, Ckm, Clic2, Clpx, Clu, Copz1, Cox17, Cox5a,
Cox6a2, Cpd, Cpne3, Creg1, Csde1, Ctdsp1, Ctsd, Cul3, Cul5, Cxxc5, Cycs, Cyp51, Dcn, Ddx24, Ddx6, Desi2, Dram2, Dusp7, Echs1, Eef1b2, Egln1, Ehd4, Eif3a, Emc3, Eml2,
Etfb, Fam111a, Fam162a, Fh, Fitm2, Folr1, Fth1, Gabarap, Galnt2, Gbe1, Gda, Glul, Gnao1, Got2, Gpc1, Gpcpd1, Gpihbp1, Gsk3b, Hddc3, Herpud1, Hip1, Hipk2, Hspa4, Hspb6, Hspb7,
Ints13, Isg20l1, Itm2c, Jade1, Kansl2, Klf4, Klf6, Klf9, Kmt2e, Kmt5a, Lamp1, Lamp2, Ldb3, Ldhb, Lman1, LOC100125365, LOC690109, Lypla2, Lyz2, Macrod1, Magt1, Map3k12, Mapk8ip1, Mat2b, Mef2a,
Mgp, Micos10, Mpp1, Mrpl18, Mrpl42, Mrpl43, Mrpl45, Msi2, Msl2, Mtdh, Mxd4, Myadml2, Myl3, Mylk3, Nap1l1, Napa, Ndufa3, Ndufa5, Ndufaf8, Ndufb5, Ndufb7, Ndufs2, Nedd4, Nf1, Nfib,
Nme2, Npm1, Nr0b2, Nr1d2, Nsa2, Nudt4, Optn, Oxr1, Pafah1b1, Paics, Palm2akap2, Papola, Park7, Pcmtd1, Pcmtd2, Pde4b, Pde4dip, Pdia3, Pdk2, Penk, Pfkm, Phlda1, Phospho1, Pln, Plpp3,
Pmpca, Pnpla2, Pofut2, Poglut3, Ppp1r18, Ppp3ca, Prkab1, Psma2, Psma4, Psmd2, Psmd4, Psmg1, Pts, Pum1, Pxmp2, Qki, Rabl6, Rai14, Ramp2, Rasa1, Rbm25l1, Rcan2, RGD1561181, Rgs5, Rhoa,
Rnasek, Rnf166, Rock2, Rpl23, Rpl29, Rpl32, Rps11, Rps8, RT1-DMb, Rtn4, S100a9, Scn1b, Sdhd, Sertad2, Sesn1, Sh3bgr, Slc25a4, Snw1, Sod1, Spop, Srrm2, Stard7, Stat3, Stmp1, Stx4,
Stx7, Dst, Sumo3, Swi5, Sypl1, Tagln2, Tcea3, Tcf4, Tcp11l2, Timm21, Timm8a1, Timp2, Tle5, Tmed10, Tmed9, Tmem147, Tmem256, Tmem82, Tnfsf12, Tnrc6a, Tns1, Tob2, Tor1aip1, Tpt1, Trim72,
Tsc22d4, Tsn, Ttn, Txlnb, Txn1, Txnip, Ube2b, Ube2g1, Ugp2, Uqcrh, Usp2, Utp3, Vdac3, Vezf1, Vps25, Vwf, Wbp1l, Wbp2, Ybx1, Ybx3, Yme1l1, Ypel3, Zbtb7a, Zfand6, Zfx

Down-regulated or lower (325):
Wdr13, Casq1, Tuba1b, Vegfa, Fabp4, Ppp1r3c, Kgd4, Mybpc3, Akr1b1, Nid2, Anxa5, Araf, Pkp2, Arf4, Sorbs1, Ndrg4, Pdlim3, Pacsin2, Ndufv2, Nexn, Ppp1cb, Hspa8, Selenow, Pitpnb, Mfn2,
C20h6orf136, Alas1, Fermt2, Tnfrsf12a, Fam120a, Nnt, Pgam1, Manf, Rps3a, Smim7, Cryab, Myadm, Decr1, Nisch, Acadm, Canx, Tmem65, Stmn1, Ccn2, Rps15, Strn4, Tmem41a, Rbpms, Wdr1, Ankrd10,
Mgat3, Tpm2, Rack1, Larp4b, Agl, Prph, Ndufb8, Trim35, Pan3, Plec, Bola3, Armcx3, Coq3, Alas2, Ccdc141, Kank1, Calm2, Myh9, Dnpep, Cops4, Snapin, Habp4, Aqp7, Vdac2, Pigu,
Dnajc15, Mmp15, Csrp1, Immt, Srsf11, Mast4, Hrg, Col4a1, Hacd1, Mrps30, Slc12a7, Klc1, Zfp638, Csrp3, Cox8b, Retreg1, Laptm4b, Hk1, Mrps33, LOC120101643, Hcfc1r1, Nrep, Slc16a1, Spag9, Cops2,
Acta1, Enc1, Akt1, Nlgn2, Bmal1, Sorbs2, Atp5f1d, Acadvl, Ndufb10, Sparcl1, Cox14, Doc2g, Col6a3, Htra1, Timm10, Sccpdh, Chordc1, Use1, Smad5, Ran, Zfp410, Dab2ip, Marchf6, Tubb4b, Sfpq,
Adora3, Tacr1, Xirp1, Mrpl16, Samm50, Atp5pb, Hadh, Sert1, Dot1l, Copb2, Gclm, Igfbp5, Cox7b, Ola1, Dhrs7c, Hopx, Rhoc, Lmcd1, Phpt1, Dffa, Cav1, Selenop, Eln, Tppp3, Mrps9,
Tgm2, Fundc1, C1qbp, Nptxr, Arid2, Rbm39, Ankrd9, Dnaaf9, Kat2b, Coa5, Pgk1, Dnaja2, Slc25a3, Rhot1, Sar1b, Gdi2, Tsc22d1, Maf1, Pdss2, Ldha, Sugp2, Sub1, Tmem14c, Hrc, Pabir1,
Ldhal1, Msrb1, Hspa5, Cfap20, Col4a5, Chst10, Ptpn11, Me3, Ndufa10l1, Mrps23, Ss18, Ppp1cc, Itgb1bp2, Fkbp1a, Ctbp1, Ywhah, Sln, Tpd52l1, Nudt21, Rangrf, Calm3, Mrps7, Btbd1, Rbis, Pkdcc,
Copa, Anp32e, LOC685548, Ppif, Gnb1, Cox18, Grpel1, Cpt1b, Hadhb, Myh11, Tspan3, Ttc1, Phb2, Col5a3, Dpp7, G0s2, Snrnp27, Ibsp, Pfdn5, Dhrs11, Pdk1, Isca1, Mtus1, Rhog, Map4k3,
Fitm1, Selenof, Psmb3, Ankrd13c, Pklr, Rpl6, RGD1564906, Vamp4, Miga2, Uba2, Arhgap21, Uqcrc2, Afg3l2, Tln1, Ucp1, Flna, Fblim1, Chchd3, Casq2, Rpl10, Plpbp, G3bp2, Prdx1, Tigar, Fbxw5,
Prdx2, Lage3, RT1-Da, Alkbh3, Mrfap1, Tmem38a, LOC100910973, Zfp36l1, Clk4, Arap1, Rab5if, Irf7, Xpo7, Atp1b1, Popdc2, Slc38a2, Spink8, Dusp3, Hipk1, Slain2, Mavs, Cavin2, Strip1, Eif5, Gja1,
Scoc, Sparc, Tpm4, Plat, Nek9, Tnni3, Cavin3, Tmed2, Obscn, Tfam, Mrps14, Shank3, Sdcbp, Itga7, Rps6, Cdkn1a, Dennd5a, Dynll1, Hmgn3, Lgals3bp, Schip1, Eif4e, Ngdn, Pmp22, Gpx3,
Dsp, Acsl3, Mlip, Ddx50, Mpc1, Popdc1, Abra, Atf3, Rrad, Cltc, Bsg, Cox7a2l, Glod5, Nedd8, Cd74, St3gal5, Egln3, Ivd, Acads, Ccng1, Tmem222, Pecr, Tspan12, Tfrc, Bzw2
